HDACi-4b Treated PBMCs From Friedreich Ataxia Patients Vs Controls GSE30933
Homo sapiens, Enrichr library HDSigDB Human 2021

Study: GSE30933
Set type: gene signatures collected for Huntington's disease research
Resource: https://www.hdinhd.org/

Genes (1473):
ABCB10, ABCC1, ABCC3, ABCE1, ABHD16A, ABHD4, ABI1, ABR, ABTB1, ACADVL, ACAT2, ACCS, ACOT1, ACOT2, ACP5, ACTB, ACTN1, ACTR6, ACVR1B, ACVRL1, ADA, ADAM15, ADAM28, ADAMTSL4, ADAP2,
ADCY4, ADHFE1, ADO, ADORA2B, ADPRM, AEN, AFF4, AGAP3, AGGF1, AGTPBP1, AHCTF1, AHNAK, AHRR, AK1, AKR1A1, ALAD, ALDH16A1, ALDH3B1, ALG13, ALG3, ALOX5, ALS2CL, AMT, AMY1A, AMY1B,
AMY1C, AMY2A, AMY2B, ANAPC16, ANGPTL6, ANK3, ANKHD1, ANKHD1-EIF4EBP3, ANKRD12, ANKRD13A, ANO10, ANXA2, ANXA2P2, AOC1, AP2A2, AP2M1, APBA3, APBB3, APH1B, APLP2, APOBR, APOLD1, ARFGAP2, ARG2, ARHGAP12,
ARHGAP15, ARHGAP27, ARHGAP30, ARHGAP32, ARHGAP33, ARHGAP4, ARID3A, ARL6IP1, ARMC1, ARMCX2, ARMCX3, ARPC4, ARRB1, ARSB, ASAH1, ASB1, ASCC1, ASCC2, ASCC3, ASF1A, ASGR2, ASPM, ASPSCR1, ASXL2, ATG16L2,
ATG7, ATOX1, ATP2C1, ATP5F1B, ATP5PD, ATP6AP1, ATP6V0A1, ATP6V0B, ATP6V0C, ATP6V0D1, ATP6V0D2, ATP6V1D, ATP6V1F, ATP6V1G1, AUH, AUNIP, AURKB, AVP, AVPI1, B4GALT7, B4GAT1, BAG6, BAZ1A, BCAP31, BCCIP,
BCLAF1, BCS1L, BEST1, BICRAL, BIN2, BIRC2, BIRC6, BLOC1S5, BMI1, BMP2K, BMPR2, BNIP2, BNIP3, BRAT1, BRD4, BRIX1, BRMS1L, BSCL2, BTN2A1, BTN2A2, BTN2A3P, BUB1, BUB1B, BZW2, C1QBP,
C1QTNF6, C3, CA11, CABYR, CACNA2D4, CAMK1D, CAMKK2, CAND1, CAPG, CAPN3, CAPNS1, CAPZA1, CARD19, CASD1, CAT, CAV3, CAVIN3, CCDC106, CCDC120, CCDC59, CCDC71, CCDC9B, CCL18, CCL3, CCL3L1,
CCL3L3, CCNB1IP1, CCNB2, CCND2, CCNF, CCNG1, CCS, CCT4, CCT8, CD28, CD3E, CD44, CD47, CD55, CD69, CD82, CD84, CDC123, CDC37L1, CDC50B, CDC7, CDCA2, CDCA8, CDH23, CDK1,
CDK11A, CDK11B, CDK12, CDK5RAP3, CDKAL1, CDKN2C, CDKN3, CEACAM1, CEACAM5, CEACAM6, CEACAM7, CEBPZ, CELF6, CENPA, CENPE, CENPF, CENPM, CENPP, CEP135, CEP20, CEP290, CEP350, CEP55, CES4A, CFAP410,
CFAP46, CFAP47, CFP, CGGBP1, CHD1, CHD7, CHEK1, CHST13, CIB2, CIMAP1B, CINP, CIT, CKAP2L, CLCN7, CLDN15, CLDN23, CLDN7, CLEC11A, CLEC2D, CLEC3B, CLIC6, CLMN, CLNS1A, CLPTM1, CMC2,
CMIP, CNN3, CNOT1, COBLL1, COG1, COG4, COL18A1, COL6A2, COL6A3, COL9A2, COMMD2, COMMD3-BMI1, COMMD8, COMT, COPG1, COQ10B, COX19, COX8A, COXFA4, CPNE1, CPNE3, CPQ, CPSF1, CPSF6, CRAT,
CREB3L2, CRELD1, CRTAP, CSAD, CSNK1A1, CSNK1G3, CSTB, CSTF3, CTLA4, CTNNA1, CTNNAL1, CTNS, CTPS1, CTSA, CTSD, CTSL, CTSV, CUBN, CUEDC1, CUL3, CWC27, CXCR3, CXCR4, CYB561A3, CYB5B,
CYBA, CYGB, CYP1A1, CYP2J2, CYP2S1, CYP2U1, CYTH4, CYTIP, DAB2, DACT1, DAGLA, DAGLB, DARS1, DCK, DCTPP1, DCUN1D1, DCUN1D5, DCXR, DDIAS, DDRGK1, DDX41, DDX47, DEF8, DEK, DENND1C,
DENND5B, DENR, DGAT1, DGCR6, DGCR6L, DHDH, DHRS9, DICER1, DIDO1, DIS3L, DKC1, DLAT, DLGAP5, DLST, DMAP1, DMXL2, DNAJC14, DNAJC4, DOCK10, DOK3, DOK4, DPEP2, DPM1, DPM3, DPP7,
DSCC1, DTL, DTX1, DUS4L, DUSP12, DUSP18, DUSP4, DUSP8, DYNLRB1, DYRK1A, E2F2, E2F5, E4F1, EAF2, EAPP, EBF1, EBNA1BP2, ECM1, EDEM2, EEF1E1, EEPD1, EFEMP2, EFHB, EIF2AK1, EIF3I,
EIF4A2, EIF4EBP2, EIF4G1, EIF4G2, EIF5A, EIF5A2, EIF5AL1, ELANE, ELAVL1, ELF4, ELP2, EMILIN2, EML3, EMP1, ENO3, ENOPH1, ENPP4, ENTPD1, ENTPD6, EPHB2, ERGIC3, ERH, ETFDH, ETFRF1, EVI5L,
EXO1, EXOC3, EXOSC3, EXOSC6, EXOSC8, EXTL2, F5, FAAH, FAAP100, FABP4, FADS3, FAM117B, FAM13B, FAM174A, FAM193B, FAM216A, FAM3A, FBXO33, FBXO44, FBXO5, FBXW4, FBXW7, FCGRT, FES, FGR,
FHIP2A, FICD, FIG4, FKBP4, FLAD1, FLCN, FLNB, FLYWCH1, FOXJ1, FOXJ3, FOXO1, FRMD6, FRS3, FUT8, FXN, FXYD6, FXYD6P3, G3BP1, G6PC3, GAA, GAB3, GABBR1, GAK, GALK1, GATAD2B,
GBGT1, GBP1, GBP2, GBP3, GCAT, GCHFR, GDI2, GEMIN2, GGA1, GGNBP2, GIMAP6, GINS2, GIPC1, GIT2, GLB1, GLDC, GLE1, GLMP, GLO1, GM2A, GMCL1, GMCL2, GMNN, GMPPA, GNA13,
GNAS, GNE, GNG11, GNL1, GNL3, GNPNAT1, GNRH1, GOLGA7, GORASP2, GPN1, GPR137, GPR160, GPR162, GPR180, GPX1, GPX7, GRAMD1C, GRN, GRPEL2, GSDMD, GSN, GSPT1, GTF2F1, GTPBP2, GTPBP4,
GTPBP8, GYPA, GYPB, GYPE, GZMB, GZMH, H2AC4, H2AC8, H2AX, H2AZ1, H3-3A, H3-5, H3C13, H3C14, H3C15, H4C1, H4C11, H4C12, H4C13, H4C14, H4C15, H4C16, H4C2, H4C3, H4C4,
H4C5, H4C6, H4C8, H4C9, HACD1, HBE1, HCFC1, HDDC2, HDGF, HEATR5B, HELB, HELQ, HES6, HEXB, HGS, HIVEP2, HM13, HMGCL, HMGN1, HMMR, HMOX1, HNRNPR, HOXB4, HOXB7, HPS1,
HPS3, HS3ST2, HSD17B14, HSDL2, HSF2, HSF4, HSP90AA1, HSP90AA4P, HSPA14, HSPA8, HSPA9, HSPH1, HTATSF1, HTRA1, HVCN1, HYAL3, HYLS1, ID2, ID3, IDH3G, IFRD1, IFT122, IGFLR1, IL10, IL17D,
IL2RA, IL9R, ILF3, IMPA1, IMPDH1, INTS10, INTS6, IPCEF1, IPO4, IRF2BP2, ISYNA1, ITCH, ITGA5, ITGB1BP1, ITGB5, ITK, ITPR1, ITSN1, JAM3, JAML, JAZF1, JCHAIN, JOSD2, JUP, KAT2A,
KBTBD11, KCTD20, KHDRBS1, KIAA0513, KIF11, KIF15, KIF1A, KIF20A, KIF2A, KLF12, KLF2, KLHL22, KLHL6, KMT5C, KPNA3, KYAT3, L3MBTL3, LACTB2, LAIR1, LAIR2, LAMTOR1, LAMTOR4, LAPTM4B, LAPTM5, LARP1B,
LCLAT1, LCN12, LCOR, LDHA, LDLR, LEF1, LEMD3, LEPROTL1, LGALS1, LGALS3, LGMN, LHFPL2, LIN9, LINS1, LMAN2L, LMBRD1, LMNA, LOXL3, LPAR6, LPIN1, LRCH4, LRPAP1, LRRC1, LRRFIP1, LRSAM1,
LSM1, LSM5, LTB4R, LTBP4, LTK, LTV1, LY86, LYL1, LYSMD2, LZTFL1, LZTR1, M1AP, MACROH2A1, MAD2L1, MAGED2, MAL, MALSU1, MALT1, MAMDC4, MAN1B1, MANBA, MAP3K3, MAP3K6, MAP3K7, MAP3K9,
MAP4, MAP4K1, MAP4K5, MAPK1, MAPK13, MAPK8IP1, MARCHF2, MARCHF7, MAST4, MAT2B, MATR3, MBD6, MBNL1, MCM4, MCM6, MCOLN1, MCU, MCUB, MED12, MED25, MED4, MED8, MELK, MERTK, METAP2,
METRNL, METTL5, METTL9, MEX3C, MFF, MFHAS1, MGAT1, MGLL, MGST1, MIB1, MICAL1, MICU2, MINDY3, MIR22HG, MITF, MKLN1, MKRN2, MLLT6, MLPH, MOB3A, MORC4, MPC2, MPZL2, MR1, MRAS,
MROH7, MRPL1, MRPL11, MRPL13, MRPL21, MRPL3, MRPL32, MRPL43, MRPL45, MRPL50, MRPL51, MRPL57, MRPL58, MRPS10, MRPS21, MRPS28, MRPS30, MRPS33, MS4A14, MS4A4A, MS4A4E, MSH6, MSL3, MSN, MSR1,
MST1, MST1L, MTHFD2, MTRFR, MUTYH, MVB12A, MXD4, MYB, MYBL2, MYCBP2, MYCN, MYH10, MYL12A, MYL12B, MYO1F, MYO9B, NABP2, NADK, NADSYN1, NAE1, NAGK, NAP1L1, NAPSA, NCAPG, NCBP2,
NCBP2L, NCF4, NCK2, NCOA3, NCOA4, NCOR2, NCSTN, NDC1, NDFIP2, NDUFAB1, NDUFAF5, NDUFB5, NDUFV2, NEK1, NET1, NETO2, NEU1, NFIX, NFKBIA, NFKBID, NFKBIZ, NFRKB, NFYA, NIN, NINJ1,
NIP7, NIPA1, NIPSNAP2, NKRF, NLGN2, NME1-NME2, NME2, NME2P1, NME3, NOA1, NOAZFP, NOL12, NOL7, NOP56, NOP58, NOXA1, NPEPL1, NPTX1, NRBP2, NRROS, NSMCE1, NSRP1, NSUN5, NSUN5P2, NT5DC1,
NT5DC2, NTAQ1, NTN5, NUBP1, NUDT14, NUDT16, NUFIP2, NUP155, NUP160, NUP205, NUP88, NUPR1, NUSAP1, OCIAD2, OGFRL1, OLFML2B, OPLAH, OPRD1, ORAI3, ORC3, OSBPL10, OSBPL7, OSBPL8, OSGIN1, OTUD4,
OXR1, P2RX1, P2RX4, P3H1, P4HA2, PACS2, PACSIN1, PACSIN3, PAICS, PAIP2, PALLD, PAM, PAN3, PAPOLA, PAQR4, PARP1, PARVG, PATJ, PAX8, PCBD1, PCF11, PCMT1, PCNP, PDCD10, PDCD4,
PDCD7, PDGFRB, PDHX, PDIA6, PDIK1L, PDLIM7, PDPN, PDS5B, PECAM1, PFKFB4, PGM2L1, PHACTR1, PHF21A, PHIP, PHYKPL, PIDD1, PIGC, PIGG, PIGP, PIGQ, PIGY, PIK3R5, PILRB, PIM1, PIN1,
PIWIL2, PKD2, PKD2L1, PLA2G15, PLAU, PLBD2, PLCB2, PLD1, PLD3, PLEC, PLEKHA1, PLEKHB2, PLEKHF1, PLOD1, PLXNA3, PMP22, PMPCB, PNKD, PNMA3, PNO1, PNPLA7, POC1B, POFUT2, POGLUT1, POLD4,
POLE2, POLE3, POLQ, POLR1B, POLR1F, POLR2B, POLR2C, POMP, POMT1, POP5, PPA1, PPDPF, PPHLN1, PPIG, PPM1K, PPP1CC, PPP1R15A, PPP2R2B, PPP4R3B, PRDM1, PRDM14, PRDM8, PRG4, PRIM1, PRKCA,
PRKCD, PRKRA, PRRT2, PRSS23, PSAP, PSAT1, PSENEN, PSG1, PSG3, PSG4, PSG6, PSG7, PSG8, PSG9, PSIP1, PSMA2, PSMA3, PSMA4, PSMD11, PSMD6, PSME1, PSMG1, PSTPIP1, PTBP3, PTCD1,
PTEN, PTGER4, PTK6, PTMA, PTPRK, PTRH1, PTTG1IP, PUM3, PURA, PUS7, PYCR1, PYROXD2, QKI, R3HDM1, RAB10, RAB2A, RAB2B, RAB38, RAB3GAP1, RAB3IL1, RAB4B, RAD23B, RAD54L, RADX, RAP1B,
RAP1BL, RAPGEF1, RAPGEF6, RARS1, RASAL1, RASSF4, RASSF5, RASSF7, RBM15, RBM22, RBM45, RBMS1, RBMX, RCC1, RCL1, RCN3, RDH10, RECQL, RENBP, RFC5, RGL2, RGS12, RHBDD2, RHPN2, RHPN2P1,
RICTOR, RIMS4, RIOX1, RIPK3, RMI2, RNASE4, RNASE6, RNASEH1, RNASEK, RNASEL, RNF114, RNF123, RNF141, RNF157, RNF166, RNPEP, ROBO3, RPA3, RPAP2, RPL27A, RPL34, RPLP1, RPP40, RPS6KA2, RPS6KA3,
RPS6KB1, RPUSD4, RRAGA, RRAS, RRBP1, RRM1, RRP15, RSAD1, RSBN1, RSBN1L, RSL24D1, RSRP1, RSU1, RTCA, RTRAF, RYK, S1PR1, SAMD3, SAPCD2, SCAF4, SCAMP2, SCAMP3, SCARB1, SCOC, SCYL2,
SDAD1, SDE2, SDK2, SDR39U1, SDS, SDSL, SEC62, SELENOH, SELENOO, SEMA4A, SEMA6B, SEPTIN2, SEPTIN7, SERBP1, SERPINE2, SERPINF1, SERTAD1, SET, SETBP1, SETD3, SETSIP, SFMBT2, SFPQ, SFT2D3, SFXN1,
SGPL1, SGPP1, SGSH, SH3TC1, SHARPIN, SHB, SHFL, SHKBP1, SIGIRR, SIPA1, SKA1, SLAIN1, SLC11A2, SLC1A5, SLC22A16, SLC23A2, SLC25A12, SLC25A19, SLC25A34, SLC25A36, SLC25A46, SLC26A11, SLC26A6, SLC27A1, SLC29A3,
SLC2A8, SLC33A2, SLC35B3, SLC35D4, SLC35F6, SLC37A2, SLC38A10, SLC3A2, SLC43A2, SLC47A1, SLC47A2, SLC49A3, SLC52A1, SLC52A2, SLC5A11, SLC5A3, SLC5A8, SLC61A1, SLC67A1, SLC6A6, SLC7A1, SLC8B1, SLK, SLMAP, SLTM,
SLX1A, SLX1B, SLX4IP, SMAD6, SMAGP, SMARCA2, SMARCC1, SMARCD3, SMC3, SMIM3, SMOX, SNHG11, SNRK, SNRPC, SNX14, SNX16, SNX20, SNX24, SNX5, SNX8, SORBS1, SORT1, SP3, SP4, SPARC,
SPATA13, SPATA20, SPC25, SPINT2, SPNS1, SPSB3, SPTAN1, SPTLC1, SREBF2, SRPK1, SRPRA, SRPX, SRSF3, SS18L2, SSB, SSBP1, SSBP2, SSC4D, SSH3, SSRP1, ST3GAL1, ST6GALNAC2, ST8SIA1, STAG2, STAP1,
STAT1, STIL, STIP1, STK16, STK17B, STK25, STK26, STK36, STK39, STMN3, STRADA, STRAP, STRBP, STRN4, STX1A, STX5, SUB1, SUGT1, SULT1A1, SULT1A2, SULT1A3, SULT1A4, SUMO3, SUPV3L1, SUZ12,
SYNCRIP, SYNE4, TAF15, TAF5L, TAGLN, TAMM41, TAOK1, TAPBP, TARS1, TATDN1, TAX1BP3, TBC1D15, TBC1D2, TBC1D2B, TBC1D5, TBCD, TBPL1, TCEA3, TCEAL9, TCF25, TCF3, TCF4, TCIRG1, TCN2, TDO2,
TDRD1, TDRD9, TELO2, TENT4A, TENT4B, TEPSIN, TERF2IP, TEX30, TFAM, TFPT, TGFBR3, THAP11, THAP12, THEM6, THEMIS, THOC1, THRAP3, TIA1, TIMD4, TIMELESS, TIMM17B, TIMP1, TK1, TKFC, TLK1,
TMC8, TMEM106C, TMEM115, TMEM120A, TMEM138, TMEM143, TMEM14B, TMEM14C, TMEM14DP, TMEM14EP, TMEM154, TMEM163, TMEM175, TMEM200A, TMEM205, TMEM219, TMEM234, TMEM237, TMEM255B, TMEM59L, TMEM80, TMEM9, TMEM94, TMEM97, TMIE,
TMSB15A, TMUB2, TMX2, TNFAIP2, TNFRSF10A, TNFRSF10B, TNFRSF10C, TNFRSF10D, TNFRSF14, TNFRSF1B, TNFRSF9, TNFSF10, TNK2, TNPO1, TNS1, TOMM20, TOP2A, TOP3B, TOPBP1, TP53, TP53I13, TPCN1, TPCN2, TPD52L2, TPM2,
TPR, TPRA1, TPX2, TRABD, TRAM1, TREM2, TRGC1, TRGC2, TRIAP1, TRIM3, TRIM37, TRIM38, TRIM44, TRIM47, TRIM65, TRIOBP, TRIP13, TRIP6, TRIT1, TRMT10C, TRNT1, TRPM4, TSC22D3, TSHZ2, TSPAN32,
TSPAN4, TSPAN5, TSPO, TTC19, TTC27, TTK, TUBB2B, TUBB3, TUBG2, TUT1, TWNK, TXNRD2, TYK2, TYMP, TYMS, TYSND1, UBA6, UBA7, UBAP2, UBE2C, UBE2D3, UBE2E1, UBE2G1, UBE2J1, UBE2N,
UBE2NL, UBE2T, UBR5, UBR7, UBXN6, UCHL5, UCKL1, UPF2, UQCRH, UQCRHL, URI1, UROS, USF1, USP1, USP13, USP14, USP15, USP47, VAC14, VANGL2, VBP1, VCAM1, VCF1, VCP, VCPIP1,
VDAC2, VEZF1, VKORC1, VMA21, VMP1, VPS16, VPS28, VPS52, VRK1, VWF, WAC, WASH2P, WASH3P, WASH4P, WASH6P, WASHC1, WASHC2A, WASHC2C, WBP1L, WBP4, WDR11, WDR81, WDR82, WDR86, WNT10A,
WNT10B, XPO1, YARS1, YEATS4, YIF1A, YIF1B, YPEL5, YWHAB, YWHAQ, ZBTB25, ZBTB48, ZC3H8, ZC3HAV1, ZCCHC12, ZCCHC18, ZCCHC7, ZDHHC23, ZDHHC7, ZFAND2B, ZFHX3, ZFP37, ZGPAT, ZHX1, ZMIZ1, ZMYM2,
ZMYM4, ZMYND10, ZNF274, ZNF329, ZNF346, ZNF354A, ZNF398, ZNF446, ZNF467, ZNF507, ZNF569, ZNF641, ZNF644, ZNF791, ZNF800, ZNHIT3, ZP3, ZWINT, ZXDA, ZXDB, ZYG11B, ZYX, ZZZ3
